GSE120612 6 V 3 ETOPOSIDE HUMAN
Homo sapiens, Enrichr library RummaGEO DrugPerturbations 2025

Study: GSE120612
Set type: genes differentially expressed after treatment with a drug or compound
Resource: https://rummageo.com/

Up-regulated or higher (1530):
PPM1B, PHF13, LONP1, MKKS, COL4A2, RGS12, ABT1, CAMKK1, CRNKL1, PARP6, RBBP9, HDAC7, SERPINA1, SEPHS1, ZNF436, OXSR1, DCAF1, SF3B6, TJAP1, PTAFR, ITGAE, FAM168B, GNAS, MFNG, CDK16,
IPO5, PPRC1, NABP1, PIK3AP1, XYLB, SPTLC2, SSBP1, PPIF, RBM38, SNRNP200, HNRNPC, COQ10B, SLC25A21, ARL3, MICB, PCGF1, SF3A3, UPF3A, ATRN, LILRA1, E2F1, CD48, GML, ZNF275, IMPA2,
COPG2, UNG, PHKA2, NAGK, PELO, EEF1A1, CCPG1, OCRL, SENP1, ELP5, EXOSC7, FNBP1, CYP2R1, CRYBG1, NPEPL1, IGBP1, WDR82, GLRX3, SPPL2A, HADHB, RRP36, RPAIN, CD93, DIS3L, MERTK,
CRK, FBXL13, TENT5C, ITPA, NANP, SMYD2, REXO2, CYBRD1, GMDS, NTRK3, RANGRF, UST, PRPS1L1, ZSCAN9, FLCN, DENND11, SKIC8, PI4K2A, SRD5A1, ZNF33B, LILRB2, ENO1, YARS1, CR1, STOM,
GNL2, DHRS11, CNKSR3, RETN, DNAJC6, LMTK2, SEPTIN3, TBC1D2, HIF1AN, SMARCD3, APMAP, ICMT, TIMM8A, ZDHHC16, TWNK, PXYLP1, GNS, PLK3, IFITM1, TMBIM6, SLC44A2, DYNC1I2, JAK3, LZTFL1, TRAF5,
AIMP2, VGLL4, ECH1, CCDC77, KIF1B, MFGE8, KRT86, POLR1A, FRAT2, GCC1, SUPT7L, LSP1, PLSCR3, GLOD4, PSMF1, SPC25, PRDX1, SLCO4A1, SERPINB6, PTGR3, GSTP1, IFT57, PSMD6, ALDH18A1, CARS1,
DOCK9, MAP1LC3B, ZNF703, DTNBP1, ACBD5, ZNF343, EGFL7, MCM8, VARS2, CDKN2AIP, PDSS1, CALU, DDIT4, CYP4V2, SNRPB2, ICAM3, CREB3L2, MKRN1, GLUL, HIVEP2, IFIT1, MMS19, MFSD6, PGAM4, STK24,
MLF2, ITGA6, NBPF3, NAPB, TLE5, LMBR1, PFAS, CUTC, NLRP7, PCNA, SDHB, PRR3, NKRF, HPRT1, FBXO6, ZBED3, SERPINB1, TYMS, PSME3, TMED1, MASTL, CDC25B, CNDP2, SLC39A6, FOSB,
UBE2A, NSUN5, ICAM1, JUN, NEU3, ARMH1, PSMC4, NPC1, SLC35B4, ELAC2, PRPF19, LNX2, TP53INP2, ETHE1, PRR5-ARHGAP8, MYO1G, EPDR1, SOD1, UPF3B, LRPAP1, STX3, ZKSCAN8, CHCHD7, BEX2, CASP2,
SPATA12, WASHC2A, RNF114, NRP1, TAF1, CLK3, MKI67, TMOD2, S100B, HSP90AB1, RNASE7, CRLS1, HOXA10, CCNA1, WASHC2C, SLC4A11, FAM50A, TMX4, PPM1G, ECI2, ANKRD27, PKNOX1, ULK3, HOXD12, PLEKHF2,
BMF, INTS6L, MEGF9, CHMP1B, SHROOM2, TCAF1, POLR1H, MTCH2, CSNK2A2, LYSMD2, KIF21B, MICA, TESC, NCEH1, TRMT2B, RPL7L1, PIGN, ATP2A3, PALM2AKAP2, THRAP3, COX8C, HCCS, TBC1D17, MRTO4, ADRB2,
POLE3, IGSF10, RASSF1, NDRG3, PIGH, TXNDC5, ZNF646, LY6E, NUDT8, TMX2, NTNG2, FCER2, MYLIP, RBBP7, RCAN2, PRPF8, PPP4R4, CYFIP2, SUPV3L1, FSTL3, TSPAN3, S100P, BAMBI, LFNG, MMP2,
MPP7, PHF11, ZNF536, CHAF1B, ATP13A2, NELFCD, QTRT1, SLFN13, DIS3, IVNS1ABP, TXNDC17, DUSP12, DPEP2, SSRP1, L3MBTL1, KIF1C, ALDH4A1, TTL, MYC, CD69, PSMB6, ARIH2, GAR1, ASAH1, SPIN4,
RIOX2, TNFRSF10D, MGME1, SLC1A4, RABL3, CD300H, SMG6, MRPS6, SCML1, EIF2S3, RNF24, IQSEC1, TNFRSF14, SNX12, DENND2D, UBOX5, RRP1B, CDC25A, TUBGCP5, ADIPOR2, PRKCB, TMEM109, TREML2, BRME1, KLF6,
POLA1, FAM110A, SMCR8, NPRL2, H2AC6, FUCA1, NPTXR, ATP5IF1, GALK2, USP5, POLR3A, HAUS1, SEC31B, ANKRD39, GOLT1A, GRB10, RBFA, ST8SIA3, ZNF398, SMNDC1, POU4F1, BTK, TCF19, MALT1, ADAMTS7,
BCAP31, EIF4E3, SQSTM1, TSR1, DLG5, H2BC12, RAB27B, UQCRFS1, PEPD, FAM124A, CCL2, TTF2, LTBP4, CDADC1, FBH1, BMP1, GID8, PTPRN2, DDX56, KLHL21, CTSZ, PODXL, IDE, PIK3R3, ACSL5,
SPON2, NCAPD2, NOP56, ZBTB40, FARSA, SFXN2, KLHL25, VENTX, NSFL1C, EZH1, CSF2RA, ANAPC1, ACADSB, ARK2C, CDH24, KCNE1, C1orf198, ZFYVE27, SLC35F6, ACO1, MAP3K9, TNFRSF10B, CDK5RAP1, PTPRA, BRK1,
NHSL1, CDCA5, SLC29A1, PLIN2, IMPDH2, EMD, RASSF2, TOP3A, FANCB, AVEN, EIF5AL1, PRCP, FGR, RFTN1, DHFR, DLC1, UROC1, HMOX2, WDR45, DHX32, AFF2, PITX1, CD4, RAB8A, SMC1A,
RGL4, KAZN, VMA22, ANKRD13A, AK1, XPNPEP1, PLEKHF1, HIP1, TRIM65, MSN, TRIM8, PAGR1, SIGLEC14, POFUT1, DYRK4, PSMC2, CLSPN, CD2BP2, DHRS7, PSAT1, VPS26C, UQCRC2, AP5S1, CERCAM, PWP2,
BLOC1S2, PA2G4, DDX3X, PQBP1, GART, ITSN1, KRT23, DLK1, CTDNEP1, FBXO9, SCD, E2F2, SMIM11, RALGDS, UBXN2A, NIFK, RBM28, COMMD4, VEZT, FCN1, EIF2AK1, TGM3, SERPINB2, SLX9, ACTR1A,
CMTR1, ECHS1, PRNP, TIMM23, STOX2, TIMP1, YME1L1, TNPO2, RETSAT, SMIM12, PLEKHA1, TTC19, GPNMB, COPS3, SLC38A1, TEX261, PAK1IP1, SEMA6B, TRIB2, TBXAS1, ZNF250, HDGFL3, PSMD11, KANSL3, HERC5,
TMEM185B, ZCCHC3, MOSPD1, RBBP4, NLGN2, GAS7, XPO5, PHB2, CAMK2G, SMARCC1, MOSPD3, LLGL1, NAV1, MCM7, MAMLD1, TRMU, UBQLN4, ELOF1, SNRNP48, RAB3IP, RNASEK, ST3GAL1, ALOX5AP, BLACAT1, NDUFB8,
MOB3B, IL22RA2, CA5B, RFC2, WRAP53, SRRM1, SNIP1, GIMAP5, UBL4A, TPM4, ZNF395, SPATS2, PLAGL2, EEPD1, PGM1, MKRN2, STEEP1, CUEDC2, SLC25A15, ABCC5, NAPSA, VSIG2, CDC6, APEX2, TUBB2A,
SAR1A, PRDX4, CD55, PYGB, IFI16, FCHO1, PM20D1, MAPRE1, RPL26, ADISSP, PHETA1, OAZ2, TIMCC, UBIAD1, ZNF706, DYNLL2, PLEKHO2, COX7A2L, RHOH, SLC2A3, AMH, HASPIN, EIF2S1, ATAT1, ACOT7,
CLMN, GDI2, IER2, MPZL1, ELAVL1, POLR1D, GSR, DHCR7, SAE1, STAU1, ORAI3, SLC26A9, RAB9A, DMXL2, KLHDC2, ABCF1, SLC25A13, SNRPB, JADE3, CTSA, EIF3I, TPI1, TMOD3, EIF1, C1QBP,
ZFP92, TIMM22, ELOVL5, TBCB, VAMP1, FAH, HEBP1, KCTD7, S100PBP, CHMP4B, SIRPA, ENTPD1, XRCC2, CRYBG3, ATP5MK, NADK, SDCBP2, ATP6V1F, MSH2, CSGALNACT2, ADRM1, FAM32A, HCST, CHRNA3, SLC35C1,
NUB1, KLF10, SCO1, LCOR, CCDC144A, RCC1, ARID5A, GOLGA6L9, SCN8A, OSCAR, TRAM2, MRPL14, ITPRIP, BRIP1, RNF138, SIN3B, ADI1, PITPNC1, SLC20A1, LAMP5, MACROD1, SAT2, CPVL, PLEK, SIGLEC9,
XBP1, CNNM3, FGD4, SLC35A2, NAMPT, ZBTB21, RDH11, C19orf38, PTGS1, KBTBD11, GABBR1, NEDD4L, SLC31A1, IRAK2, PGRMC1, IER3, TNFRSF12A, LYAR, AK2, TXLNG, ZNF3, RALB, PRAM1, HLA-C, NLRP2B,
FAM161A, MANEAL, KIF20B, TIPIN, CDR2L, GNL3L, VAMP2, JUND, SMIM26, FXYD5, GNG2, PDCD5, ETFA, GHITM, CCDC22, MAPKAPK3, PITHD1, NFATC2IP, ENOSF1, GYG1, PIGU, THG1L, LTF, TRIM39, IFIH1,
ETS2, LAS1L, TLE3, TKT, STX10, ELFN1, RPGR, GPR183, PDZD8, COX15, TIMM44, RBBP8, MYO9A, TP53RK, KLHL15, RFLNB, EAF1, APEH, NOC3L, NAT8, ZC3H8, GNPTAB, HEXA, LPXN, LPCAT1,
S100A11, MTAP, LILRB1, EEF1AKMT3, GRPEL1, KHK, CCDC150, MYD88, SCD5, OSBPL3, IGF1R, NOLC1, DUSP4, AMACR, DLX2, STARD9, TMEM97, EIF4A3, SRMS, DUSP16, PSMG1, PDIK1L, ZFYVE26, PCID2, CDKN1B,
LAGE3, CASP3, NR1D2, TTC21B, TSHZ1, ZBTB1, EDEM2, C1QTNF9B, WRNIP1, EIF4EBP2, BTBD1, CDKN2A, INAFM2, BRCC3, MMUT, OPTN, PLCG1, CYBB, TWF2, OSGIN1, EPB41, ZNF557, YTHDF1, UBE2L6, RMC1,
TSR2, MYO7A, STK35, POGLUT1, MEX3B, OTUD5, ATP5F1C, TUBGCP4, ADARB1, TSHZ3, KCTD20, GINS3, PSMC3IP, CSTF2, NCAPG2, GRK5, MXD1, FBXO21, CCNL2, RRAGC, TRIM62, KIRREL2, FOXC1, GTF2H4, GNPDA1,
HAT1, MIS12, MTHFD1, EPB41L3, RAP2A, TGM5, C3orf18, ADGRE2, PEBP1, ASB2, ASXL1, OAT, NXT1, NPTN, TMEM14C, RSU1, SGK1, CXCR4, GREB1, LAPTM4A, DDX27, SORD, BUB3, SLC7A5, ZCCHC17,
PPP1R11, CABLES1, PDGFB, NIT2, RNASEH2A, AURKB, PMS2, NAA20, ANKRD10, INSL3, PALB2, RNF113A, TRIM27, PNO1, DDX47, RNASEH1, COLQ, STEAP3, CTXN1, IFITM2, GALE, HNRNPR, ILF2, PARK7, SHLD1,
FARP1, NUFIP1, ARRB2, ING1, QARS1, COX11, DDX39B, MT1X, PARP11, UPB1, BSDC1, STXBP1, RRM2, CYP1A1, HIP1R, MYBBP1A, ZNF185, GINS1, HM13, RBM17, CTNNAL1, SRSF4, NLRP12, ESF1, FLOT1,
PJA1, HS1BP3, STAT5A, PROCR, ZNF317, CCNQ, KIF4A, SEPTIN10, SRSF6, CLU, B4GALNT3, SYF2, CST7, BDH1, PPIL1, CCL5, PSMB2, TAF8, CLEC12A, IDH1, TOX4, GPAM, PCK2, SDC4, AAR2,
UBC, RASAL3, WDR75, NFYA, SLC25A37, SECISBP2L, FAM43A, PDPK1, COX7B, NT5C2, GLB1, SPNS1, PLXNC1, TGIF1, PCDHB11, EMP2, SIGLEC10, E2F8, CCDC174, TMEM163, ABHD4, USP28, ABHD17C, PIGW, ZNF768,
CNTROB, DCTPP1, GPATCH4, ACAA2, RNF8, TMEM268, UTP14A, RPS4X, LRP11, GYPC, IFI30, NBPF26, EIF4A1, EMC1, TFDP1, SENP3, EIF2AK2, RAB11FIP4, ADA2, TRIO, ZNF37A, PLEKHN1, PUS7, PPP4R1, CDA,
KDM6A, PDCL3, MYO5A, RERE, PRXL2B, FUNDC1, MED10, PSMA4, PNPLA1, FCAR, POLR2A, GAB3, PARP16, GCLC, STRIP2, PSMA2, RABGEF1, PCGF6, AUNIP, SRFBP1, R3HCC1L, SLC25A28, DDRGK1, GOT2, PAQR6,
SIGLEC12, SQOR, H1-2, CPOX, CYP27B1, PRRT4, BLCAP, RTF2, ZNF318, PANK2, SMOX, BHLHE40, MGLL, TDRD9, HNRNPUL2, INTS14, ATE1, NRM, OBI1, NPC2, MT1G, ACTR8, ACSL1, CASK, B4GALT4,
COMMD3, MTCL1, DDX23, NDST1, GPR153, STMN3, HSPA9, EXOG, GABARAP, GEMIN4, CCDC136, APOBEC3B, CES1, COA7, CDS2, GINS2, EIF2B4, SASH3, PDRG1, VAPB, MRPS5, ZNF689, ZNF248, DYSF, EPHB6,
BCL2A1, IFIT3, ARAP3, NHSL2, CMSS1, FAM53C, RINT1, CWF19L1, PDCD7, ANXA7, TAC4, FECH, M6PR, FNIP2, GPN2, TAF4B, SUV39H2, ETV5, SNX5, SH3KBP1, KLHL9, RBM19, HHEX, MTPAP, CLN8,
DNMBP, CXCL8, AIF1, ADA, TSPAN2, CCDC93, APBB2, MRPS18B, ATP5F1A, TUBA1C, ZDHHC9, P3H4, CLEC2A, C19orf47, MSRB3, SLC25A38, FBL, MCMBP, MX2, LRIG1, BATF3, PSMD14, BABAM1, TMSB4X, CPNE5,
MCUR1, WDSUB1, ADCY8, RAI1, NDUFAB1, GRIN2C, EGR1, TMEM132B, CYP46A1, RPL15, POLR1B, SLC5A6, USP49, NFE2L2, FKBP4, PITPNA, EIF5B, FFAR2, PTTG1IP, EPHB4, COX4I2, HMGN4, ZNF384, CAB39L, CD83,
ITPR2, PDAP1, LILRA2, PHF3, TRIM26, ZFHX3, PDCD2, SP4, SLC25A12, AHR, UNC5A, VEGFA, JDP2, FIGNL1, IL27RA, FAM120C, CRCP, NCOA4, PCYT1B, TM9SF4, IGF2BP3, CSTB, CCNT1, METAP1D, HIPK2,
RPL4, INSIG1, JOSD1, ZC3H13, KDM7A, COMMD7, PCBP3, PTGER2, PLCB1, CEBPG, TPX2, PRKRA, TFAM, SULT1A1, EPG5, GMNN, GPRIN3, MCM10, GNG5, ETS1, EPOP, C1orf216, FAM219B, ANKLE1, GPT2,
KIF3B, SVIL, CACNB3, PITPNM1, TRMT6, TNFSF13B, EPC1, GRWD1, RNF227, PPP2R1B, HEXIM1, SLC3A2, NPM3, GCDH, KCNH8, USP14, RMI2, HES6, BYSL, VPS16, NONO, SPATA13, RCBTB2, HCK, EIF3A,
LRG1, MTHFD2, PARP12, TMEM230, SPG21, PDHA1, MSH6, LTBP1, TUBB, FBN1, RSRP1, GSTO1, GSTK1, GNL1, RNMT, TUBA1B, SMIM24, KCNC4, IL32, RABGGTB, FASTKD5, ARHGEF6, ZNF33A, CEACAM4, HAUS8,
RAB20, MGAT5, PEAK1, ITPR3, ISG15, ACAP1, PHGDH, SLFN5, KAZALD1, NBPF8, GARS1, TNRC6A, SLC10A3, INKA2, POLR1G, ORC6, PATL1, SET, DUT, MRPL51, CLUH, PAPSS1, PIP5K1A, WWC3, FOXRED2,
TSPAN33, SEC13, LACTB, DUSP22, PDIA4, CDCA7L, ZRANB1, SLC25A5, ATF4, HSD17B10, AMER1, TBC1D4, SPRING1, USP37, RIPK1, HLA-E, PSMD8, IDH3A, MRPS16, RENBP, KHDC1, FERMT1, FAM156A, H2AZ2, ATP5MC3,
PSMD5, RBM12, HS6ST1, UNC13D, ATF3, CDYL2, FADS2, MCM6, AMMECR1L, ANAPC16, PPA1, NMT2, TRAPPC10, PPP1R15A, GZF1, CLCF1, FOXJ2, CLEC5A, NDEL1, GRID1, NRBP1, WIPI1, ACVR2B, C1orf162, MRPS9,
ZDHHC6, CCNE1, SOAT2, TPRG1L, BMS1, CAMK2N1, SCPEP1, ANKRD33B, WIPF1, BHLHE41, ASB13, ZNF473, SRSF7, CRTAP, NWD1, ZNF280C, MAFB, PHF23, MEPCE, MAVS, AIFM1, POLR2D, UTP11, HNRNPF, DSN1,
PLD2, PITRM1, LGALS12, PEX5, TBC1D16, CCNJ, DNAJC5, SLC48A1, IQGAP2, PDCD11, TSPYL2, GNG12, VIM, PRDM2, PCED1A, PGK1, C9orf78, TGFBR1, DDX18, PER3, DPYSL3, OTUD3, IL2RG, GALNT6, MTFMT,
AKAP13, NPM1, MRPL16, BCL9, SH3D19, BNIP3L, NKG7, XPC, TMEM38A, NDUFAF2, KDM1A, IFIT2, NXF3, OSER1, PRDM11, SRPK1, TMEM33, SIGLEC6, DLX1, GRIK3, MGAM, CASP6, MARCKSL1, LDB2, MAP2K1,
HOOK2, NFKBIB, SLC50A1, SIGLEC7, RAB37, KCTD15, GSTA4, POP7, RCBTB1, PAX2, TMC8, HSPD1, DCSTAMP, TRIM38, TLR4, GTPBP4, THEM4, MEA1, RPL17-C18orf32, ACOT13, SETDB2, TUBB3, CCDC138, ZBTB43, GNG7,
NHERF1, DDX1, SOX13, MESD, WBP11, SHMT1, SIGLEC5, DHX33, UBFD1, KCNK6, HS3ST2, RNASE3, RAD51AP1, ANXA6, SIRPB2, ERCC6L, POGK, METTL9, ANKH, SLC23A1, CD300LF, MCM4, PCMT1, NCF1, DNAJC9,
NCBP3, BZW2, DYNLT1, BRD2, EDC3, UBE2G2, DERL2, VAT1, B4GALT5, TTC3, BUD31, SLBP, ATP7B, DHDDS, PPP1R8, TMEM273, NSDHL, SNN, NUDT5, NDUFS5, ZKSCAN2, CPPED1, PLP2, WHAMM, MAD2L1BP,
ARHGDIB, ECE1, PGBD1, DDI2, ZBTB16, MICU1, PABIR2, CBX2, MEIS1, ATAD3B, NLRC3, PEF1, BAZ1B, RPP25, EBNA1BP2, FTSJ1, HPS1, TUBA4A, ASIC1, PPP1R18, ZSCAN16, BAIAP2L1, CHAMP1, KDSR, F2RL3,
ARHGAP5, WDCP, RIOK1, MDC1, ZNF593, ANP32A, ERLIN1, RNF185, DKC1, TLCD3A, TYRO3, RPIA, TAX1BP1, SLC43A3, LUZP1, ATG3, PDK3, NR2C2AP, MRPS26, NUDT19, CNPY4, FKBP1A, H3-3B, IDH3B, H3C7,
THEM6, NFKB2, HACD3, SERTAD1, EIF6, LAMP1, MIMS1, ACSS1, BLVRB, BST2, MARS2, CTSC, SEH1L, DCUN1D2, ANXA2, UNC79, OARD1, PDPR, SIAH2, PTP4A2, CCDC66, PPBP, VCL, PLAU, CD24,
TRIM16, ANKDD1A, FEN1, TP53I11, RARG

Down-regulated or lower (1460):
AAK1, ABCA2, ABCB4, ABCC6, ABI2, ACACA, ACAD10, ACCS, ACOT2, ACP2, ACSF3, ACSS3, ACTN1, ACVRL1, ADAMTS1, ADAMTS15, ADAMTS2, ADAMTS3, ADAMTSL4, ADCY6, ADCY9, ADD2, ADGRA3, ADGRB3, ADGRG5,
ADGRG6, ADGRL2, ADGRL3, ADIPOR1, ADNP2, ADPRH, ADRB1, ADSS1, AFAP1, AFF1, AFF3, AFF4, AGAP1, AGAP2, AGL, AGMAT, AGXT, AHNAK2, AHRR, AIG1, AK1, AKR1B1, AKR1E2, AKT3, ALAD,
ALCAM, ALDH1L2, ALDH2, ALDH3A2, ALPK1, ALPK3, ALX1, ALX4, AMY1C, ANAPC7, ANK2, ANKRD11, ANKRD17, ANKRD18A, ANKRD18B, ANKRD50, ANKRD6, ANKS1A, ANO6, ANOS1, ANTXR1, ANXA1, AOC1, AP1G1, AP1S3,
APAF1, APBA2, APBB1IP, APLP2, APOE, APOL1, APP, AQP3, ARCN1, AREG, ARF1, ARHGAP18, ARHGAP26, ARHGAP30, ARHGAP39, ARHGAP9, ARHGEF10L, ARHGEF11, ARHGEF16, ARHGEF17, ARHGEF2, ARHGEF39, ARHGEF5, ARHGEF9, ARID1B,
ARID2, ARL2, ARMCX1, ARMCX4, ARPC2, ARRDC1, ARRDC3, ARSA, ASAP1, ASB12, ASCC3, ASH1L, ASPH, ASPM, ATF6, ATF7IP, ATF7IP2, ATG16L2, ATG5, ATG7, ATP10A, ATP13A3, ATP2A2, ATP2B4, ATP6V0A1,
ATP8B1, ATP8B2, ATPAF1, ATXN10, ATXN7L3B, AURKA, AXL, AZU1, B3GNT7, B4GALT2, B4GALT3, B4GALT6, BACE1, BAG2, BARX1, BASP1, BAZ1A, BAZ2A, BAZ2B, BCAR1, BCL2, BCL2L13, BEGAIN, BEND5, BEST1,
BEX3, BEX4, BHLHE22, BIRC5, BIVM, BLMH, BLTP1, BMP8A, BMP8B, BRD1, BRD3, BRI3BP, BTBD3, BTC, C16orf54, C1GALT1C1L, C1orf50, C1orf54, C1S, C2orf68, C3, C5, CA2, CACNA1E, CACNA2D3,
CALHM6, CAMK1, CAMK2D, CAMK4, CAND2, CANT1, CAPN2, CAPZA1, CAPZB, CARD10, CARD16, CARD9, CASC3, CASKIN2, CASP1, CASP4, CATSPER1, CAV1, CBL, CBX1, CBX5, CC2D1B, CCDC149, CCDC183, CCDC27,
CCDC34, CCNB1, CCNYL1, CCR1, CCR2, CD109, CD276, CD302, CD38, CD40, CD68, CD70, CD81, CD84, CDC14A, CDC20, CDC25C, CDC42BPB, CDC42SE2, CDC50A, CDCA2, CDH2, CDH23, CDK19, CDK20,
CDK5RAP2, CDK6, CDKN2C, CEACAM6, CELF1, CELSR1, CENPE, CEP15, CEP164, CEP350, CERK, CERS6, CFAP47, CFLAR, CGREF1, CHD1L, CHD7, CHFR, CHI3L1, CHLSN, CHST11, CHSY3, CIMAP1B, CITED2, CITED4,
CKB, CLCNKA, CLDN12, CLDN23, CLDN7, CLEC11A, CLEC16A, CLIP4, CLSTN2, CLTCL1, CMTM4, CMYA5, CNIH4, CNOT1, CNOT2, CNRIP1, CNTN1, CNTN4, CNTN5, CNTNAP3, CNTNAP3B, CNTNAP3C, COCH, COG4, COL23A1,
COL24A1, COL4A1, COL6A1, COL8A2, COL9A2, COMT, CORO1B, COTL1, COX7A2, CPE, CPEB2, CPLANE1, CPM, CPNE8, CPT1A, CRELD1, CSDE1, CSF1, CSF1R, CSNK1A1, CSPG4, CSTPP1, CTIF, CTNNB1, CTNND1,
CTPS1, CTSG, CTSL, CTTNBP2NL, CXCL1, CXCL12, CXXC5, CYB561, CYB561A3, CYB5A, CYB5R2, CYBA, CYBC1, CYP2J2, CYP7B1, CYTH1, CYTH4, DACH1, DAPP1, DCAF10, DCAF12, DCAF12L1, DCAF12L2, DCAF4, DCAF7,
DCLK2, DCLK3, DCTN5, DDX17, DDX19B, DDX3Y, DDX42, DDX6, DDX60L, DEF6, DEFB1, DENND1A, DENND1B, DENND4A, DEPDC1, DEPDC7, DEPTOR, DGKD, DGKZ, DHDDS, DHRS9, DIAPH1, DISC1, DKK2, DLG1,
DLX3, DMRT2, DNAI3, DNAJA4, DNAJB11, DNAJC14, DNM1, DOCK10, DOCK8, DOLPP1, DOP1A, DPP7, DPYD, DRC8, DROSHA, DSC3, DSG2, DST, DTNA, DUSP19, DUSP9, DYNC1LI2, DZANK1, E2F7, ECEL1,
ECHDC2, EDEM1, EDF1, EEF1A2, EEIG2, EFEMP2, EGFL7, EGLN1, EHD4, EHHADH, EHMT1, EIF1AY, EIF3H, EIF4G3, ELAPOR2, ELF2, EMB, EMC10, EME2, EMILIN3, ENPP4, ENPP5, ENTREP3, EPB41L2, EPN2,
ERBIN, ERC2, ERLIN2, ERMAP, ERV3-1, ERVMER34-1, ESPN, ESYT1, EVA1B, EVC, EVI5, EXD3, EXO5, EXOC1, F3, FAF1, FAF2, FAM111B, FAM120AOS, FAM124B, FAM168A, FAM169A, FAM78A, FAR1, FARP2,
FAT1, FBN2, FBP1, FBXL5, FBXW11, FCGR1A, FCHO2, FCHSD2, FES, FGD2, FGFR1, FHL2, FIG4, FIGN, FILIP1L, FKBP9, FLII, FLOT2, FLRT1, FLT3, FNDC3B, FNIP1, FOS, FOXD1, FOXD4,
FOXF2, FOXJ3, FOXL2, FOXN3, FOXP1, FOXP2, FRMD4B, FRY, FRYL, FSCN1, FSTL1, FUT4, FXYD3, FYN, G0S2, GABBR2, GADD45A, GALM, GALNT12, GALP, GALT, GANAB, GAREM1, GAREM2, GAS6,
GATA2, GATM, GGA2, GGACT, GGT7, GIGYF2, GIMAP6, GJD3, GLCCI1, GLRB, GLYAT, GLYR1, GNAQ, GNPAT, GOLGA1, GP9, GPA33, GPBP1L1, GPC3, GPC4, GPC5, GPR160, GPR37, GPR85, GPSM1,
GPSM3, GPX1, GPX7, GPX8, GRAMD4, GRAP, GRB2, GRHPR, GRK2, GSDME, GSE1, GSN, GSPT2, GSTM3, GSTM5, GTF2IRD1, GTSE1, GTSF1, H1-0, H2AJ, H3-3B, H3-7, HAL, HDAC4, HDAC9,
HDDC2, HDHD3, HDLBP, HECTD2, HECTD4, HELZ, HFM1, HGSNAT, HIPK3, HJURP, HLA-DQB2, HLA-DRA, HLA-DRB1, HLX, HMBOX1, HMBS, HMCN1, HMMR, HNF4G, HNMT, HNRNPLL, HOMER2, HOMEZ, HOXB4, HPDL,
HS3ST3A1, HS6ST2, HSD11B1, HSD17B12, HSD17B7, HSF2, HSP90B1, HSPA4, HSPA4L, HSPA8, HSPB7, HTR1B, HYAL3, HYOU1, ICA1, IFI35, IFITM3, IFT122, IFT140, IFT172, IGF2BP2, IGF2R, IGFBP3, IGFBP7, IGFBPL1,
IGSF6, IKBKB, IKZF2, IL12RB2, IL17RA, IL1RAP, IL20RA, IL6R, IL6ST, IMPACT, INA, INAVA, INPP4B, INPP5D, INPPL1, INSR, INTS3, IPCEF1, IPO9, IQGAP3, IRAG2, IRAK3, IRF2BP2, IRF5, IRF8,
IRX3, IST1, ISY1-RAB43, ITGAL, ITGAV, ITGAX, ITM2C, ITPR1, ITPRID2, ITPRIPL2, IVD, JAG2, JAK2, JCAD, JMJD1C, JMJD4, JPH1, KANSL1, KAT6A, KCNC3, KCNG1, KCNG3, KCNK2, KCNMB1, KCNN2,
KCNN4, KCNQ3, KCNQ4, KCTD12, KCTD3, KDM2B, KDM3B, KDM4A, KDM4C, KDM5D, KIAA0930, KIF17, KIF20A, KIF26B, KIFC3, KIT, KLF11, KLF7, KLHL30, KLK1, KMT5A, KNSTRN, KNTC1, KPNA2, KYNU,
LAMA4, LAMA5, LAMC1, LAPTM4B, LARP1, LCA5, LDHD, LDLRAD4, LGALS1, LHFPL2, LILRB4, LIMD2, LIN7A, LINC02798, LLGL2, LMBRD1, LMNA, LMNB1, LMO2, LMO4, LNX1, LOC102724560, LONP2, LOXHD1, LPAR1,
LPAR4, LPIN3, LPL, LPO, LPP, LRBA, LRP5, LRRC41, LRRC8C, LRRCC1, LRRFIP1, LTAP1, LTBP3, LYN, LYST, LZTS2, MACROH2A1, MAGEA4, MAGEB2, MAGED1, MAGI3, MAN1B1, MAP3K1, MAP3K21, MAP3K7,
MAP4K1, MAPKAP1, MARK2, MARVELD1, MATK, MATN2, MBOAT2, MCOLN2, MDH1, MDM2, MDM4, MDN1, MED13, MED13L, MED8, MEF2C, MEF2D, MEFV, MEGF8, MEIOB, MEIOC, MEOX2, MEST, MFSD2A, MGA,
MGMT, MIA3, MICAL1, MICAL2, MICAL3, MICOS10-NBL1, MIDEAS, MIF4GD, MILR1, MKRN3, MLC1, MLF1, MLH3, MLLT10, MLXIPL, MMACHC, MMP14, MNAT1, MNX1, MORC2, MOXD1, MPEG1, MPPE1, MRPS21, MRTFA,
MS4A14, MS4A4A, MS4A6A, MS4A7, MSH5, MTARC2, MTCL2, MTF2, MTMR11, MTMR9, MTSS1, MTSS2, MUC19, MUS81, MYBPH, MYCL, MYEF2, MYH14, MYH9, MYL9, MYO10, MYO15B, MYO18A, MYO1E, MYO1F,
MYOZ1, NACC2, NAV3, NAXD, NBR1, NCAM2, NCAPD3, NCK2, NCOA2, NCSTN, NDFIP2, NDUFA10, NEK9, NELFB, NELL2, NEUROG3, NEXMIF, NF1, NFRKB, NFX1, NFYC, NIBAN1, NID1, NIN, NINL,
NIPAL3, NKD2, NKX2-4, NKX6-1, NLRC5, NLRP3, NLRX1, NME3, NME4, NOMO1, NOTCH2, NPTX2, NPY, NR1H3, NRDC, NRIP1, NRSN2, NSD1, NT5C1A, NUDT12, NUDT7, NUMB, NUP50, NUP98, OBSL1,
OCIAD2, OCLN, OLFML3, OPHN1, OR2A7, ORC3, OSBPL1A, OTUD7B, OTULINL, OTX1, OVOL2, OXCT2, OXR1, P2RY2, P2RY6, P2RY8, P3H1, P4HTM, PABPC4, PACC1, PACS1, PACSIN2, PAG1, PALD1, PAPLN,
PARP1, PARP8, PARVG, PATZ1, PBX2, PBX3, PCDH20, PCDH7, PCDH8, PCDHB10, PCDHB14, PCDHB16, PCDHB6, PCDHGA2, PCLO, PCSK7, PCYT1A, PDE3B, PDE7A, PDE7B, PDGFC, PDGFRL, PDLIM1, PDLIM5, PDLIM7,
PDPK1, PDS5B, PDZD7, PECAM1, PECR, PELI1, PERP, PEX5L, PFDN5, PGAP1, PGAP2, PGAP4, PGM2, PGR, PHACTR3, PHF12, PHIP, PHLDA3, PHLDB1, PHLPP1, PHPT1, PIEZO1, PIF1, PIK3CB, PIKFYVE,
PIPOX, PITRM1, PIWIL4, PKP2, PKP4, PLAC8, PLB1, PLCG2, PLD3, PLD4, PLEKHG2, PLEKHG3, PLK1, PLPP6, PLPPR3, PLS3, PLSCR4, PNCK, PNKD, PNPLA3, POMC, POPDC1, POPDC3, POU2F2, PPCS,
PPFIA1, PPFIA2, PPIC, PPIE, PPIH, PPP1R3C, PPP2CB, PPP2R5C, PPP3CA, PPT1, PRAME, PRC1, PRDM10, PRDM6, PREX1, PRICKLE1, PRIMPOL, PRKACB, PRKCA, PRKCD, PRKCH, PRKD3, PRLR, PRMT6, PRPF3,
PRR11, PRR14L, PRRG1, PRRG4, PRSS12, PRSS36, PRTFDC1, PRTN3, PRXL2A, PSD3, PSEN1, PSMB10, PSRC1, PTEN, PTGES3L, PTGFRN, PTGR1, PTK2, PTK2B, PTPN12, PTPN14, PTPN3, PTPRB, PTPRC, PTPRF,
PTPRJ, PTPRK, PTPRU, PUM1, PYDC1, QKI, QPCT, QPRT, R3HDM2, RAB13, RAB15, RAB31, RAB3GAP2, RAB7B, RABGAP1L, RAC2, RAD21, RARS2, RASAL2, RASGRP2, RASSF4, RBL2, RBM11, RBP4, RC3H1,
RCOR1, RCSD1, REEP3, RELL2, REPS1, RET, REXO5, RFX3, RFX5, RGL2, RGPD1, RGS5, RHBDD1, RHOC, RHPN1, RIC1, RIMS3, RLF, RMDN2, RNASEH2B, RNASET2, RNF11, RNF157, RNF175, RNF212,
RNF214, RNF220, RNF26, ROBO1, ROBO3, ROS1, RPL5, RPS25, RPS3A, RPS4Y1, RPTOR, RRAGA, RREB1, RTCA, RTKN2, RTL8B, RTP4, RUBCNL, RUFY4, RUMY2, RUNX1, RUNX2, RXRA, RXRB, RYR1,
S100A8, S100A9, S1PR5, SALL4, SAMD9L, SAMHD1, SASH1, SATB1, SATB2, SCAF11, SCMH1, SCRIB, SCUBE1, SDC2, SDCBP, SDCCAG8, SEC14L1, SEC14L3, SEC16A, SEC63, SECTM1, SEL1L3, SEMA3F, SEMA4A, SEMG1,
SENP6, SEPTIN11, SEPTIN2, SEPTIN5, SEPTIN8, SERINC1, SERPINF1, SERPINH1, SERPINI2, SESN1, SESN3, SESTD1, SETDB1, SEZ6L2, SFMBT2, SFRP1, SFT2D1, SFTPD, SGK3, SGPP1, SH2D3C, SHANK1, SHE, SHISA4, SHOX2,
SIAE, SIK3, SIMC1, SIX1, SIX2, SKIDA1, SLAIN1, SLC11A1, SLC16A7, SLC1A1, SLC20A2, SLC22A15, SLC22A16, SLC22A17, SLC22A31, SLC24A4, SLC25A27, SLC27A3, SLC2A1, SLC2A5, SLC2A9, SLC35D2, SLC35F2, SLC36A1, SLC38A5,
SLC44A1, SLC44A5, SLC46A1, SLC4A4, SLC67A1, SLC7A7, SLC7A8, SLC8A1, SLFN12L, SLITRK4, SMAD3, SMAP2, SMARCA2, SMIM1, SMTN, SMYD3, SNAI2, SNRPN, SNX13, SNX19, SNX20, SNX3, SNX7, SNX9, SORT1,
SP9, SPA17, SPAG5, SPAG9, SPATA31F3, SPDL1, SPECC1, SPIN3, SPNS3, SREBF2, SRGAP2, SRGAP2B, SRGAP2C, SRPRA, SSBP2, SSH3, ST14, ST3GAL3, ST3GAL4, STAT3, STAT6, STIM1, STING1, STIP1, STK10,
STK25, STK39, STRADA, STRBP, STRN3, STUM, STX16, STX6, STXBP5, STYX, SULT4A1, SUSD3, SV2A, SVBP, SYDE1, SYK, SYNGR2, SYNJ2BP, SYNM, SYNPO2, SZT2, TACC2, TACR1, TANC1, TANGO6,
TAOK1, TAOK3, TAPBP, TASL, TBC1D1, TBC1D12, TBC1D3D, TBC1D8, TBCEL, TBX18, TBX3, TBX4, TCEAL1, TCEAL2, TCEAL8, TCEAL9, TCEANC2, TCF12, TCF23, TCF24, TCHH, TCTN1, TCTN2, TDRD5, TDRD7,
TEAD4, TEC, TECR, TENM3, TENT5A, TEP1, TES, TESMIN, TET2, TFAP2A, TGFBI, THAP4, THBD, THBS4, THSD7A, TIAM2, TIPE2, TKTL1, TLE1, TLE4, TLR2, TLR6, TMEM116, TMEM121B, TMEM131L,
TMEM179B, TMEM245, TMEM250, TMEM45A, TMEM59, TMPRSS4, TMSB15B, TMT1B, TMTC1, TNIP1, TNRC18, TNRC6C, TNS1, TNS3, TOB1, TOGARAM1, TOR4A, TOX2, TP73, TPBG, TPCN1, TPGS1, TPM2, TPST2, TRANK1,
TREM2, TRHDE, TRIM14, TRIM41, TRIM58, TRIM68, TRIP12, TRIP6, TRIT1, TSPAN12, TSPO, TSPOAP1, TSPYL5, TTC17, TTC28, TTC39B, TTC7A, TTK, TTR, TUBB4B, TUBB6, TUBG2, TUSC1, TWIST1, TXNDC11,
TXNIP, UBA7, UBAC2, UBAP2, UBE2C, UBE2E2, UBE2E3, UBE2J1, UBR5, UGT3A2, UGT8, UHRF2, UNC5C, UQCRH, UQCRQ, USF1, USH1C, USP32, USP40, UVRAG, VAT1L, VAV3, VCAN, VEGFB, VLDLR,
VOPP1, VPS11, VPS13B, VPS26B, VPS52, WDFY2, WDFY3, WDR26, WDR27, WDR49, WDR91, WLS, WNK1, WNT3, WNT7B, WSB1, WT1, WWC2, WWP1, XAF1, XKR6, XPNPEP3, XRRA1, XYLT1, YBX1,
YBX3, YLPM1, ZBED11, ZBED4, ZBTB10, ZBTB18, ZC3H11A, ZCCHC7, ZDHHC21, ZEB1, ZEB2, ZFAND1, ZFP2, ZFP28, ZFP3, ZFP30, ZFP69, ZFP69B, ZFR, ZIC2, ZIM3, ZMAT1, ZMPSTE24, ZMYM2, ZNF100,
ZNF117, ZNF134, ZNF136, ZNF14, ZNF141, ZNF160, ZNF197, ZNF234, ZNF253, ZNF256, ZNF268, ZNF28, ZNF283, ZNF32, ZNF320, ZNF322, ZNF331, ZNF347, ZNF350, ZNF354A, ZNF354B, ZNF366, ZNF367, ZNF385A, ZNF426,
ZNF429, ZNF43, ZNF430, ZNF439, ZNF44, ZNF440, ZNF441, ZNF469, ZNF485, ZNF488, ZNF496, ZNF512B, ZNF514, ZNF516, ZNF525, ZNF530, ZNF532, ZNF544, ZNF559, ZNF561, ZNF562, ZNF568, ZNF585B, ZNF586, ZNF587,
ZNF600, ZNF605, ZNF606, ZNF607, ZNF610, ZNF611, ZNF624, ZNF66, ZNF671, ZNF682, ZNF684, ZNF691, ZNF704, ZNF711, ZNF726, ZNF730, ZNF736, ZNF737, ZNF738, ZNF75A, ZNF761, ZNF765, ZNF776, ZNF8, ZNF816,
ZNF823, ZNF839, ZNF850, ZNF891, ZNF91, ZNF93, ZNG1A, ZNRF2, ZSCAN30, ZSWIM6
